Organism: Mus musculus
Source: Enrichr library RNAseq Automatic GEO Signatures Mouse
Set type: genes differentially expressed between conditions of a GEO RNA-seq study

Up-regulated or higher (250):
4930590J08Rik, Abcc9, AC125149.3, Ackr1, Acsf2, Agrn, Aida, AIM1, Anxa7, Apol9a, Apol9b, Arf4, Arl4a, Arl5b, Arsg, Dok1, Asah2, Asb13, Atm, Atp11b, AW011738, B2m, B3galt1, Batf2, Bgn,
Bloc1s6, Cacnb2, Calcrl, Casp1, Casp12, Ccdc25, Ccl19-ps4, Ccl5, Cd1d1, Cd274, Cdc6, Clu, Cmah, Cmpk2, Cngb3, Cnr1, Cox17, Ctsc, Cxcl10, Cyb561, Cyren, Cysltr2, Ddx60, Dhx58, Dmd,
Dpep1, Dtd1, Dtx3l, Eif4a2, Eln, Enpp4, Nbl1, Erap1, Errfi1, F830016B08Rik, Fap, Fgfr3, Fzd6, Gbp11, Gbp2, Gbp3, Gbp4, Gbp5, Gbp6, Gbp7, Gbp8, Gbp9, Gca, Gdf11, Gm11743,
Gm12250, Gm13841, Gm17212, Gm17213, Gm17214, Gm19244, Gm19684, Gm20482, GM42641, Gm8210, Gm9574, Grk3, Gvin-ps4, Gvin1, Gvin5, H2-Q6, H2-T10, H2-T22, H2-T23, Hdc, Helz2, Herc6, Hmgn5, Hsd11b1, Htra2,
Ifi47, Ifih1, Ifit1, Ifit1bl2, Ifit2, Ifit3, Ifit3b, Igf2, Igtp, Iigp1, Iigp1c, Insrr, Irf3, Irf4, Irf7, Irgm1, Irgm2, Isg15, Itpka, Kank4, Kcna2, Kcnab1, Kctd12, Kif17, Klf2,
Lao1, Lbh, Lgals9, Loxl3, Lpar6, Lrch1, Lrrk1, Lrtm1, Ly6a, Ly6c1, Ly6c2, Ly6e, Ly75, Marchf5, Miga1, Mill2, Mlkl, Mrtfa, Mup11, Mup19, Mx2, Myl9, Myo18b, Naa16, Naaladl2,
Neb, Nexn, Nmt2, Nt5c3, Oasl1, Oasl2, Pabpc1, Papss2, Parp10, Parp14, Parp9, Pbx1, Pcna, Pdgfd, Phactr2, Pisd-ps2, Pla2g4c, Plagl1, Pln, Plscr2, Pof1b, Ppm1l, Prx, Psmb2, Psmb8,
Psmb9, Psme1, Rad1, Rbm43, Rcn1, Rfc4, Rgs12, Rmdn3, Rnd1, Rnf125, Rsad2, Rtp4, Samd9l, Samhd1, Sar1a, Selenow, Sema3a, Serpinb13, Serpinb9, Aig1, Shisa5, Rfc1, Slc23a2, Slfn5, Snai2,
Snx10, Xdh, Sp100, Sp110, Sp140, Sp140l1, Sp140l2, Sppl2a, St8sia6, Stat2, Strc, Stxbp1, Syf2, Syt7, Tagln, Tap1, Tapbp, Tapbpl, Tex15, Tgtp2, Tmem140, Tmprss11g, Tmtc1, Tnfrsf14, Tnfsf10,
Tnfsf13b, Trex1, Trim12a, Trim12c, Trim21, Trim26, Trim27, Tulp3, Tut4, Uba7, Ube2l6, Usp18, Usp33, Vegfd, Wwc1, Xiap, Zbp1, Zc3hav1, Zfas1, Zfp36l2, Zfp385b, Zfp711, Zfp945, Zfp949, Znfx1

Down-regulated or lower (250):
Pkp2, Trim16, Rgl3, Ppm1m, H3c6, P2ry1, Rpl9-ps4, Vav2, Rxrb, Ttc7b, Egln3, Galc, Adgrl1, Rpsa-ps2, Chchd10, Angptl1, Abca2, Tdrkh, Wdr6, Vldlr, Mief1, Bcs1l, Entpd2, Nek6, Ephb6,
Fancm, Pdgfc, Zc3hc1, Fuom, Tmtc2, Trp53rka, Gm28635, Pon1, Gnb5, Gm4482, Fam89b, Ap4m1, Klhdc8b, Tiam1, Sctr, Fam117a, Ca11, Nptxr, Rps2, Twf2, Chst15, Plin5, Ddx28, Cntnap1, Gm12034,
Rpl29, Abtb1, Ralgds, Acss1, Pfas, Mmp15, Dmpk, Lama4, Tert, Msh3, Chl1, Abcb9, Plod2, Srprb, Comtd1, Mier2, Sec16b, Tmem181b-ps, Impdh1, Amotl2, Ptprs, Nr2f6, Plpbp, Dhrs4, A730015C16Rik,
Gm17828, Slc15a4, Rasd1, Cmtm4, Col6a3, Pla2g15, Smarcb1, Slc3a1, Itga7, Ablim2, Arhgef40, Rplp0, Endod1, Slc19a1, Slc25a51, Ankrd52, Mtfp1, Tbc1d16, Wdr4, Klf10, Bcl2l10, Ttll12, Sh3pxd2a, Gnal, Msrb2,
Stk24, Lrg1, Rdh13, A830018L16Rik, Hnrnpll, Fn3k, Nrbp2, Marchf9, Mthfsl, Usp13, Adra1a, Dhx32, Baiap2, Miga2, Ppp1r3d, Pycr3, Ext2, Ano8, Phtf2, Abcc1, Mal2, Cxadr, Zfp369, Tfb2m, Eif2ak3,
Manba, Wdr62, Far2, Syngr1, Dot1l, Xrcc3, Wdr82, Ercc2, Tmem178b, Rev3l, Impa2, Sipa1l1, C9orf72, BC037034, Prkcb, Vps13c, Rpl5, Cyp4f17, Apex2, Gtf2ird1, Gal3st3, Sack1a, Mustn1, Tmem238, Ubqln4,
Sirt6, Sfxn5, Nomo1, Pabpc4, Klhl8, Rbm15, H2ac19, Ltbp3, Gm15801, Ints3, Satb1, Zfp865, Cela1, Polr3g, Vac14, Rassf6, Tor2a, Dtx2, Snx30, Eya3, Aste1, Pdia6, Dusp8, Trim17, Abhd16b,
Hcn2, Comt, Shmt2, Ccsap, Fhip1b, Bahd1, Cd55, Tafa5, Ptpa, Elavl2, Hacd1, Hydin, Telo2, Shb, Dipk2a, Esyt1, Txnl4b, Lamc1, Mapt, Abhd14b, Trim67, Parp3, Amacr, Tatdn3, Tepsin,
Myo5c, Cdh2, Src, Zfp703, Edrf1, Gadd45b, Sugp2, Gm7729, Hdac5, Tm9sf1, Sec24d, Tomm40, Plxna1, Cd63-ps, Gm10076, Lrsam1, Castor2, Lamb1, Rhbdf2, Aco1, Bckdhb, Atrip, Ndor1, Srgap1, Taf2,
Tarbp2, Nkain1, Prr5, 6030469F06Rik, Gm8783, Stat5a, Nr2f1, Kcnc3, Gm13898, Gm15429, Zfp697, Pth1r, Gck, Acat3, Pcdhgb1, Ermard, Nid1, Kcnk3, Mrgbp, Poc1a, Gm7332, Frrs1, Armc6, Slc4a4, Sgsm2

Gene list: Irf3 Reduces Thermogenesis Isg15-Mediated GSE155019 1
Study: GSE155019
